# BRD-K99252563_QL-XII-47_SKBR3_3_h_3.33_um

Organism: Homo sapiens
Source: Harmonizome dataset LINCS L1000 CMAP Signatures of Differentially Expressed Genes for Small Molecules
Set type: small molecule perturbation
Association: gene-small molecule associations by differential expression of gene following small molecule perturbation
Measurement: gene expression by L1000 assay

Increased expression (92):
1060P11.3, AOPEP, APBA2, APOLD1, ARID5B, ATF3, BAMBI, BTG1, CCL2, CCL20, CCNL1, CDKN1B, CITED2, COL15A1, CRISP3, CTAG2, CXCL8, CYP1A1, CYP1B1, CYTH1, DDIT4, DEPTOR, DGKD, DUSP1, E2F2,
EDN1, FGF13, FNDC3B, FOXO3, GADD45A, GADD45B, GEM, H2AC6, H2BC12, H2BC12L, HES1, HEY1, HMGB2, ID1, ID2, ID3, IER3, IER5, IGFBP5, IRS2, JUN, KAT6B, KLF6, KLF9, KYNU,
LEF1, MAFF, MARCKS, MYC, NEDD9, NET1, NFIL3, NFKBIA, NRIP1, PFKFB3, PHLDA1, PNRC1, PTCH1, RANBP9, RGS1, RHOB, RPP38, RUNX3, S100P, SAT1, SFRP4, SNAI2, SOCS2, SOD2, STK26,
SULF1, TBC1D31, TFAP2A, TFAP2B, TGIF1, THBS1, TIPARP, TLE1, TMOD1, TMSB15A, TNC, TNFAIP3, TNFRSF11B, TSC22D2, TSC22D3, WEE1, ZFAND5

Decreased expression (41):
ADIRF, ALOX5AP, APLP2, ATP1A2, C6orf62, CD14, CD36, CHGB, CLU, COL4A5, COX11, CTSC, DCXR, FABP5, FGFR3, GATM, GJA1, GPM6A, HAT1, HOPX, HPGD, HSPA1A, INSIG1, ITFG1, JADE2,
JCHAIN, MALL, MME, MMP10, NRIP3, OAT, PLEKHB2, PLIN3, RNASE6, SEL1L3, SFN, SLC2A5, TMX1, TNFSF10, TNNT1, UBE2J1
